Organism: Homo sapiens
Source: Enrichr library LINCS L1000 Chem Pert
Set type: genes differentially expressed after treatment with a drug or compound
Resource: https://clue.io/

Up-regulated or higher (66):
- RFX1 (regulatory factor X1)
- ARIH1 (ariadne RBR E3 ubiquitin protein ligase 1)
- BMP10 (bone morphogenetic protein 10)
- PLP1 (proteolipid protein 1)
- DLEC1 (DLEC1 cilia and flagella associated protein)
- RUVBL1 (RuvB like AAA ATPase 1)
- ABCA6 (ATP binding cassette subfamily A member 6)
- HDAC6 (histone deacetylase 6)
- SRPK3 (SRSF protein kinase 3)
- SSTR3 (somatostatin receptor 3)
- PLS3 (plastin 3)
- NOSIP (nitric oxide synthase interacting protein)
- AMACR (alpha-methylacyl-CoA racemase)
- EPS8L1 (EPS8 signaling adaptor L1)
- EMC7 (ER membrane protein complex subunit 7)
- SMNDC1 (survival motor neuron domain containing 1)
- ITM2B (integral membrane protein 2B)
- RSRP1 (arginine and serine rich protein 1)
- RFPL2 (ret finger protein like 2)
- CIB2 (calcium and integrin binding family member 2)
- NPY (neuropeptide Y)
- PAX4 (paired box 4)
- PLTP (phospholipid transfer protein)
- CCR9 (C-C motif chemokine receptor 9)
- AKAP8L (A-kinase anchoring protein 8 like)
- STUM (stum, mechanosensory transduction mediator homolog)
- PLXNA1 (plexin A1)
- SLC22A1 (solute carrier family 22 member 1)
- EPOR (erythropoietin receptor)
- CENPS (centromere protein S)
- SLC29A1 (solute carrier family 29 member 1 (Augustine blood group))
- CARMIL1 (capping protein regulator and myosin 1 linker 1)
- PLSCR4 (phospholipid scramblase 4)
- PLCE1 (phospholipase C epsilon 1)
- HTR5A (5-hydroxytryptamine receptor 5A)
- OGFRL1 (opioid growth factor receptor like 1)
- HSPA13 (heat shock protein family A (Hsp70) member 13)
- CYP51A1 (cytochrome P450 family 51 subfamily A member 1)
- CPD (carboxypeptidase D)
- HFE (homeostatic iron regulator)
- XBP1 (X-box binding protein 1)
- SH3BP5 (SH3 domain binding protein 5)
- CLCNKB (chloride voltage-gated channel Kb)
- FAM149B1 (family with sequence similarity 149 member B1)
- BCLAF1 (BCL2 associated transcription factor 1)
- SLC30A10 (solute carrier family 30 member 10)
- CA4 (carbonic anhydrase 4)
- COPZ2 (coat protein complex I subunit zeta 2)
- PLSCR2 (phospholipid scramblase 2)
- DMWD (DM1 locus, WD repeat containing)
- CPNE6 (copine 6)
- CEP76 (centrosomal protein 76)
- SPINK2 (serine peptidase inhibitor Kazal type 2)
- UTP14A (UTP14A small subunit processome component)
- SLC38A6 (solute carrier family 38 member 6)
- ATRAID (all-trans retinoic acid induced differentiation factor)
- AP2S1 (adaptor related protein complex 2 subunit sigma 1)
- C1QB (complement C1q B chain)
- AQP1 (aquaporin 1 (Colton blood group))
- SLC14A2 (solute carrier family 14 member 2)
- ERC2 (ELKS/RAB6-interacting/CAST family member 2)
- DHRS7 (dehydrogenase/reductase 7)
- ATXN10 (ataxin 10)
- CD6 (CD6 molecule)
- PHKB (phosphorylase kinase regulatory subunit beta)
- ADH5 (alcohol dehydrogenase 5 (class III), chi polypeptide)

Down-regulated or lower (22):
- PSMD10 (proteasome 26S subunit, non-ATPase 10)
- HUS1 (HUS1 checkpoint clamp component)
- CTTN (cortactin)
- FOSL1 (FOS like 1, AP-1 transcription factor subunit)
- PKIG (cAMP-dependent protein kinase inhibitor gamma)
- IFNA2 (interferon alpha 2)
- MYO1F (myosin IF)
- IL16 (interleukin 16)
- LIN7A (lin-7 cell polarity scaffold A)
- ATP8A1 (ATPase phospholipid transporting 8A1)
- ULK2 (unc-51 like autophagy activating kinase 2)
- IGHM (immunoglobulin heavy constant mu)
- CACNA1I (calcium voltage-gated channel subunit alpha1 I)
- FAM120A (family with sequence similarity 120 member A)
- ATOX1 (antioxidant 1 copper chaperone)
- B4GALT7 (beta-1,4-galactosyltransferase 7)
- JUN (Jun proto-oncogene, AP-1 transcription factor subunit)
- ADK (adenosine kinase)
- HAVCR1 (hepatitis A virus cellular receptor 1)
- HUNK (hormonally up-regulated Neu-associated kinase)
- KLHL26 (kelch like family member 26)
- RETREG2 (reticulophagy regulator family member 2)

Gene set: CPC009 HA1E 6H-BRD-K00430421-10.0
